Organism: Mus musculus
Source: Enrichr library RNAseq Automatic GEO Signatures Mouse
Set type: genes differentially expressed between conditions of a GEO RNA-seq study

Up-regulated or higher (250):
Slc22a29, Hexb, Gpnmb, 0610009L18Rik, Aldh1a1, Or2ag2b, Nxpe2, Lrtm1, Tlr12, Cd63, Vnn3, Mrgprb11-ps, Themis, Ly6e, Trpv2, Klhl5, Tpk1, Eda2r, Sytl4, Slc13a3, Psmb9, AI464131, Pmm1, Gp6, Mpeg1,
Klhdc7a, Shisa5, Arrdc3, Akr1c6, Apol9a, Psmb8, Sema5b, Gas6, St6gal1, Ntrk2, Sirt5, P2rx4, Ube2e2, Prps2, Slc16a11, Ptk6, Abcd1, Wdfy4, Col3a1, Orm2, Pdzrn3, Prelid2, Mmp19, Apol7e, Ces2g,
Siae, Uba7, Rcan2, Fabp2, Ccdc17, Ntpcr, Ifi27l2b, Plgrkt, Rgs5, Pnldc1, Tnfsfm13, Sult1c2, Them7, Man2b2, Zbp1, Acot6, Abca8b, Adh4, Bcl6, Osbpl3, Slc22a27, Trim30d, Ppm1h, Ccr2, Ripor2,
Mas1, Gm8741, Oas1a, Hjurp, Sowahb, TMEM28, Zfand1, Slc25a21, Nrep, Prkd3, Lonp2, Shfl, Nwd2, Zfp979, Apoa4, Tpm2, Setd4, Amdhd2, Kbtbd11, Rbm43, Tert, Cldn1, Ttc39a, Ctps2, Gbp6,
Treh, Actg1, Cul9, Ppp1r9a, Syne1, Maged2, Flacc1, Slc13a4, Nr2f2, Clstn3, Tln2, Fbxl21, Samd9l, F13a1, Mlkl, Ddx60, Itm2c, Tenm3, Dusp6, Rnf43, Aldh3a2, Sh3glb2, Dglucy, Slc17a4, Ociad2,
Mug3-ps, Vnn1, Ppp1r3c, Mvp, Nphp1, Dnph1, Alad, BC052040, Ubd, Steap3, Lgr5, Bdh1, Flvcr2, Psd4, Cited2, Acy3, Lgals3bp, Serpinb9, Pctp, Rap1gap, Lect2, Pigp, Rdh9, Ucp2, Azin2,
Gal3st1, Gm18635, Cd36, Prok1, Abcd2, S1pr1, Ctdsp2-ps, Tmem45b, Grk3, Wfdc2, Tmem86a, Soat2, Slc44a3, Extl1, Cdh18, Mug7-ps, Cc2d2a, Lyz2, Caprin2, Gucy2c, Nptx1, Eml2, Acot11, Acat3, Cyp2c38,
Chrm1, Limd2, Galnt10, Exoc4, Slc22a1, Tmem98, Nmnat3, Zfp950, Sptlc3, Plp1, Btc, H2-T22, Srxn1, Lgals1, Ces2h, Enho, Trim12a, Dhrs7l, Wnt5b, Mpdz, Mmd2, Vti1a, Prlr, Tnfrsf19, Il15,
Slc36a1, Uap1l1, Tap1, Zan, Esrrg, Il18bp, Cutal, Dbp, Tnfsf12, Dut, Prkca, Nenf, Stab2, Rgs1, Zfp708, Rfx4, Dnhd1, Gpr12, Pomt1, Tap2, Cxcl11, Serinc2, Slc39a5, Rtn4, Hapln4,
Nol3, Agk, Slc22a7, Tfrc, Pyroxd2, Anks4b, Mpp1, Paqr7, Cyp7a1, Robo1, Lgals3, Gpc1, Cyp2a22, D930048N14Rik, Gm14308, Zap70, Pparg, 9030619P08Rik, Akr1c20, Krcc1, Lgmn, Albfm1, Gbp10, Chi3l1, Hlcs

Down-regulated or lower (250):
Hamp2, Ttll4, C9orf72, Rab11b-ps2, Errfi1, Txnip, Zbtb16, Galnt15, Zmiz1, Snx10, Slco3a1, Yod1, Lrrc58, Pex26, Fmr1nb, Inpp4a, Steap4, Clp1, Arid5b, Adcy1, Fkbp5, Lepr, Slc35g1, Hmox1, Angptl4,
Gm14434, Slc22a5, Slc39a6, Arl15, Igfbp1, Ccnl1, Fam222a, Dnajc3, Acot1, Ell, Hspb8, Epop, Cps1, Smad1, Rprd1a, Ncoa4, Slc41a1, Ripk1, Adgrf5, Kansl1, Fosl2, Myd88, Mup12, Mup7, Pfkfb3,
Cib3, Chac1, Fam107a, Klf11, Hnf4a, Scara5, Zc3h13, Tmc7, Slco1a1, Smad9, Sult1d1, Mfsd2a, Hamp, Gm9892, Map1lc3b, Asl, E030018B13Rik, Pcm1, Il1r1, Gata6, Wbp1l, Shld1, Rnf113a2, Fmo2, Zpr1,
Cyp2c70, Csad, Tmem100, Lurap1l, Zfand4, Rlf, Pank3, Mbnl2, Itga2, Sik3, Irf6, Serinc3, Fbf1, Dcaf10, Il6ra, Tram2, Prr3, Ulk1, Adgrf1, Lrrfip2, Ypel2, Rrm2, Herpud1, Ttll8, Arhgef26,
Cebpd, Ugt2b38, AA986860, Ahcyl, Gm12543, Bcl3, Vgll4, Ddx3x, Map3k5, Gadd45g, Sult1a1, Elmod3, Mup3, Sdsl, Rgs3, Tmem87b, Baz1a, Lrrc28, Adamtsl2, Gm4956, Peg10, Gulp1, Acmsd, Gm10309, Btg3,
Tmed5, Zfp970, Gm12795, Cyp39a1, Timp3, Nfil3, Gin1, Mup8, Srd5a1, 6030498E09Rik, Gm6136, Lpin1, Ddit4, Kpna1, Slc13a2, Cyp27a1, Ahcy, Mtrnr2l7, Ccn2, Csrnp1, Myom1, Gfra1, Retreg1, Lpin2, Gstp1,
Coq10b, Tacc1, St3gal5, Setd7, Ptp4a1, Atp6-ps, Atp10d, Fh1, Arid5a, Rusc2, Nrg4, Pear1, Slc10a6, Ugt2b1, Pdk4, Cpeb2, Pnpla2, Gm14387, Trp53inp1, Me1, Ppip5k2, Serpina3c, Aass, Dcun1d3, Zw10,
Atg14, Gm14226, Gpcpd1, Sacs, Slc25a33, Wrnip1, Ass1, Atg16l2, Ttpal, Gstm6, Nnmt, Ivns1abp, Fbxo31, Map3k6, Acox1, Psmd9, Tiparp, Id3, Plk3, Ptprb, Klf9, Slc16a10, Serpine2, Pi4k2b, Slc25a51,
Fbxo30, Slc38a2, Nup62cl, Tcp11l2, Zfp1003, Shb, Ddx19b, Chd7, Aacs, Ip6k2, Serpina3m, Mt2, Ankrd33b, Lamc3, Tat, Stat3, Cish, Elovl6, Tacc2, Tmx4, Pim3, Atoh8, Sema6b, Susd6, Wsb1,
Jph1, Hspa2, Gjc3, Tns1, Gan, Gapdhrt, Grem2, Osmr, Phaf1, Mt1, Cyp2b10, Kctd15, Smim13, Aldh1l1, Gnmt, Got1, Gm8172, Tbc1d8, Gm14421, Slc30a1, Gsdmcl2, Heca, Hdc, Ccng2, Gstm3

Gene set: Vertical Sleeve Gastrectomy Gene-Regulatory GSE94842 2
Study: GSE94842
